Down-regulated Genes In iPSCs From HD Patients Vs Control PMID30713489
Mus musculus, Enrichr library HDSigDB Mouse 2021

Study: PMID:30713489
Set type: gene signatures collected for Huntington's disease research
Resource: https://www.hdinhd.org/

Genes (25):
Acta1, Cntnap3, Bid, Kcnma1, Flrt2, Susd5, Snhg7, Dpysl4, Klk5, Nt5c3b, Slc24a3, Gstm7, U2af1, Slc5a6, Ackr3, Ppp1r17, Tgfbi, Mxra8, Gstm2, Thnsl2, Samd15, Toe1, Matn2, Cbs, Otof
